# BRD-K12184916_-666_MCF7_6.0_h_0.63_um

Organism: Homo sapiens
Source: Harmonizome dataset LINCS L1000 CMAP Signatures of Differentially Expressed Genes for Small Molecules
Set type: small molecule perturbation
Association: gene-small molecule associations by differential expression of gene following small molecule perturbation
Measurement: gene expression by L1000 assay

Increased expression (92):
- ST6GALNAC2 (ST6 N-acetylgalactosaminide alpha-2,6-sialyltransferase 2)
- BNIP3L (BCL2 interacting protein 3 like)
- H2BC5 (H2B clustered histone 5)
- MXI1 (MAX interactor 1, dimerization protein)
- PAN2 (poly(A) specific ribonuclease subunit PAN2)
- SH3BGRL (SH3 domain binding glutamate rich protein like)
- CCNG2 (cyclin G2)
- TPP1 (tripeptidyl peptidase 1)
- CITED2 (Cbp/p300 interacting transactivator with ED-rich tail 2)
- NBR1 (NBR1 autophagy cargo receptor)
- SEPTIN10 (septin 10)
- NDC80 (NDC80 kinetochore complex component)
- ASPM (assembly factor for spindle microtubules)
- TNFSF10 (TNF superfamily member 10)
- NAMPT (nicotinamide phosphoribosyltransferase)
- EVI2A (ecotropic viral integration site 2A)
- WDTC1 (WD and tetratricopeptide repeats 1)
- STAT6 (signal transducer and activator of transcription 6)
- SLC38A2 (solute carrier family 38 member 2)
- LGALS8 (galectin 8)
- TBC1D9 (TBC1 domain family member 9)
- ERBB3 (erb-b2 receptor tyrosine kinase 3)
- GNS (glucosamine (N-acetyl)-6-sulfatase)
- STON1 (stonin 1)
- FOXN3 (forkhead box N3)
- RAB40B (RAB40B, member RAS oncogene family)
- OPN3 (opsin 3)
- COQ8A (coenzyme Q8A)
- F11R (F11 receptor)
- PNKP (polynucleotide kinase 3'-phosphatase)
- HSD17B11 (hydroxysteroid 17-beta dehydrogenase 11)
- PSAP (prosaposin)
- PNRC1 (proline rich nuclear receptor coactivator 1)
- CTDSP2 (CTD small phosphatase 2)
- YPEL5 (yippee like 5)
- COL9A2 (collagen type IX alpha 2 chain)
- ERBB2 (erb-b2 receptor tyrosine kinase 2)
- MYC (MYC proto-oncogene, bHLH transcription factor)
- IGFBP5 (insulin like growth factor binding protein 5)
- MINDY1 (MINDY lysine 48 deubiquitinase 1)
- FOXO4 (forkhead box O4)
- WDR45 (WD repeat domain 45)
- CD46 (CD46 molecule)
- GRN (granulin precursor)
- SELENOP (selenoprotein P)
- EIF4A2 (eukaryotic translation initiation factor 4A2)
- PIK3IP1 (phosphoinositide-3-kinase interacting protein 1)
- SAT1 (spermidine/spermine N1-acetyltransferase 1)
- COLEC12 (collectin subfamily member 12)
- SOX4 (SRY-box transcription factor 4)
- FOXO3 (forkhead box O3)
- CDK19 (cyclin dependent kinase 19)
- EPS8 (EGFR pathway substrate 8, signaling adaptor)
- DEPP1 (DEPP autophagy regulator 1)
- ZMYND8 (zinc finger MYND-type containing 8)
- KLHL24 (kelch like family member 24)
- RARRES1 (retinoic acid receptor responder 1)
- SNHG32 (small nucleolar RNA host gene 32)
- H2BC12L (H2B clustered histone 12 like)
- 1060P11.3
- SLC38A1 (solute carrier family 38 member 1)
- IRS2 (insulin receptor substrate 2)
- H2AC6 (H2A clustered histone 6)
- CAV1 (caveolin 1)
- LITAF (lipopolysaccharide induced TNF factor)
- LMO3 (LIM domain only 3)
- ITGA3 (integrin subunit alpha 3)
- CES1 (carboxylesterase 1)
- KDM3A (lysine demethylase 3A)
- FN1 (fibronectin 1)
- RGS10 (regulator of G protein signaling 10)
- ENPP1 (ectonucleotide pyrophosphatase/phosphodiesterase 1)
- NEU1 (neuraminidase 1)
- H1-2 (H1.2 linker histone, cluster member)
- APOD (apolipoprotein D)
- SLC25A6 (solute carrier family 25 member 6)
- CDKN1B (cyclin dependent kinase inhibitor 1B)
- HMGB2 (high mobility group box 2)
- ANKRA2 (ankyrin repeat family A member 2)
- CDK5RAP3 (CDK5 regulatory subunit associated protein 3)
- TXNIP (thioredoxin interacting protein)
- SMAD3 (SMAD family member 3)
- SFRP1 (secreted frizzled related protein 1)
- H3C10 (H3 clustered histone 10)
- CREBL2 (cAMP responsive element binding protein like 2)
- NINL (ninein like)
- KLHDC2 (kelch domain containing 2)
- LRP10 (LDL receptor related protein 10)
- NUPR1 (nuclear protein 1, transcriptional regulator)
- HBP1 (HMG-box transcription factor 1)
- MAPKAPK5 (MAPK activated protein kinase 5)
- SLC35E2B (solute carrier family 35 member E2B)

Decreased expression (57):
- ADO (2-aminoethanethiol dioxygenase)
- FABP5 (fatty acid binding protein 5)
- TUBB4B (tubulin beta 4B class IVb)
- TIPIN (TIMELESS interacting protein)
- SLC20A1 (solute carrier family 20 member 1)
- GABPB1 (GA binding protein transcription factor subunit beta 1)
- PRDX2 (peroxiredoxin 2)
- SPINK1 (serine peptidase inhibitor Kazal type 1)
- LSM12 (LSM12 homolog)
- CDKN1A (cyclin dependent kinase inhibitor 1A)
- SLIRP (SRA stem-loop interacting RNA binding protein)
- PTGDS (prostaglandin D2 synthase)
- CSRP2 (cysteine and glycine rich protein 2)
- ARPC5L (actin related protein 2/3 complex subunit 5 like)
- PPIF (peptidylprolyl isomerase F)
- BAG5 (BAG cochaperone 5)
- GAL (galanin and GMAP prepropeptide)
- PNP (purine nucleoside phosphorylase)
- TFDP1 (transcription factor Dp-1)
- POLE2 (DNA polymerase epsilon 2, accessory subunit)
- IDI1 (isopentenyl-diphosphate delta isomerase 1)
- ECM1 (extracellular matrix protein 1)
- JMJD6 (jumonji domain containing 6, arginine demethylase and lysine hydroxylase)
- LTF (lactotransferrin)
- ID3 (inhibitor of DNA binding 3)
- SFPQ (splicing factor proline and glutamine rich)
- HSPA14 (heat shock protein family A (Hsp70) member 14)
- EXOSC4 (exosome component 4)
- ID1 (inhibitor of DNA binding 1)
- MXRA7 (matrix remodeling associated 7)
- AK1 (adenylate kinase 1)
- CALM1 (calmodulin 1)
- HSPH1 (heat shock protein family H (Hsp110) member 1)
- MMP12 (matrix metallopeptidase 12)
- GREM1 (gremlin 1, DAN family BMP antagonist)
- NOP16 (NOP16 nucleolar protein)
- IL13RA2 (interleukin 13 receptor subunit alpha 2)
- CHORDC1 (cysteine and histidine rich domain containing 1)
- HSPA1A (heat shock protein family A (Hsp70) member 1A)
- EIF4E (eukaryotic translation initiation factor 4E)
- DNAJB1 (DnaJ heat shock protein family (Hsp40) member B1)
- GATM (glycine amidinotransferase)
- CBFB (core-binding factor subunit beta)
- RRS1 (regulator of ribosome synthesis 1)
- CDC25A (cell division cycle 25A)
- AGT (angiotensinogen)
- CDC42 (cell division cycle 42)
- IGHM (immunoglobulin heavy constant mu)
- TMEM47 (transmembrane protein 47)
- UBE2N (ubiquitin conjugating enzyme E2 N)
- CEBPA (CCAAT enhancer binding protein alpha)
- GALNT3 (polypeptide N-acetylgalactosaminyltransferase 3)
- ODC1 (ornithine decarboxylase 1)
- CDK2AP1 (cyclin dependent kinase 2 associated protein 1)
- DIMT1 (DIM1 rRNA methyltransferase and ribosome maturation factor)
- CDCA4 (cell division cycle associated 4)
- HIGD1A (HIG1 hypoxia inducible domain family member 1A)
